Organism: Mus musculus
Source: Enrichr library Aging Perturbations from GEO
Set type: genes differentially expressed between older and younger samples
Resource: http://www.ncbi.nlm.nih.gov/geo/

Up-regulated or higher (314):
Tbcb, Ddx17, Plekhm2, Fscn1, Hnrnpl, Tpm4, Serpinh1, Klhdc2, Fcgrt, Ufc1, Nme2, Psmd1, Rps2, H2-Eb1, Spcs1, Pomp, Rbx1, Rnf44, Aprt, Scara3, Iars2, Tuba1b, C1qc, Ppib, Rps14,
Zmynd8, Gpx1, Cxcl1, Rps19, Ext1, Dbi, Cx3cr1, Adipor1, Pfn1, Zfp36, Tbc1d20, Cd9, Ahnak, Gspt1, Tbca, Rps9, Itm2b, Ank, Irf2bpl, Cyth3, Fndc3b, Ywhah, Dpysl3, Plgrkt, Dcakd,
Mrpl33, Bag1, Fkbp1a, 1110038B12Rik, Uaca, Arln, Mrc1, Psma7, Phlda1, Gadd45a, Bst2, Rab28, Cd74, Ubb, Rpl12, Ndufa6, Bnc1, Egr1, Cstb, S100a11, Anapc16, Fn1, Rpl13a, Ly6c1, Tufm,
Emc10, Lrig1, Lrp10, Rps13, Psma4, Tenm4, Ndufb6, Nav1, Klf2, Cox5a, Hmgn1, B2m, Higd2a, Lama5, Man2a1, Emp1, Pcyox1, Col1a1, Fosb, Psmb10, Ppid, Sh3bgrl3, H2ac15, Mmadhc, 2210419D22Rik,
mt-Nd4, Tpm1, Uqcrh, Psap, Myadm, Zbtb35, Capns1, Vim, Uba5, Txnl4a, C1qb, Tubb4b, Casp1, Ap3d1, Hacd3, Nrp1, Gsto1, H2ac12, Serpinf1, Hnrnpc, Smdt1, Cox5b, Tbcel, Myl6, Pcbp1,
Calm3, Etfa, Eif5, Sf3b2, Ppm1a, Arpc3, Psmb4, Dusp1, Ssr2, Ccl12, Fos, S100a6, Calu, Lum, D030056L22Rik, Osbpl9, Prdx3, Gstp1, Imp3, Btf3, Eef2, Ubl5, Septin11, Pdia4, Trim8,
Cox7a2l, Prkacb, Rps6, Ndufa1, Psmb1, Hspg2, Ndufa9, Gm12816, H3f3b, Rps26, Amotl1, Rpl31, Igfbp4, Khdrbs1, Ndufa12, Cyba, Atp1b3, Nop56, Ly6a, H2bc7, Dennd2a, Rps27l, Igfbp5, Morf4l1, Nfkbiz,
Ptk2, Rpn2, Ifitm1, Oaz1-ps, Rpl27, Cxcl9, Atxn2, Ubb-ps, Osr2, Snrpd2, Fcrl2, Coxfa4, Mxra8, Apoe, Ppp1r18, Ifitm2, Cd47, Yipf3, Atp5po, H2-D1, Morf4l2, Septin2, Oxct1, Ppp2ca, Ccl7,
Psmd4, Ptn, Ptms, Fntb, Ndufv3, Rnaset2b, Mrpl53, Serf2, Flnc, Il33, Klf6, Matr3, Pcbp2, Lgmn, Htra1, Rps12, Supt16, Ctnna1, Socs3, Vdac3, Ndfip1, Sparc, Ccl8, Mmp3, Zfp91,
Plac1, Rps5, Papss1, Dars1, Ppp1ca, Guk1, H2-Ab1, Mmp14, H1f2, Nmt1, Cdk2ap2, Cct6a, Rpl34, Klf7, Sgk1, Akr1a1, Sqstm1, Pdia3, Rpl39, Rplp1, Glrx, Psmb7, F13a1, Ppic, Ubg, Uba52,
Junb, Rpl36al, Rpl36a, Hsd17b4, Lgals3bp, Hnrnpm, Commd3, Suz12, Slamf9, Tmem88, Strap, Psme1, Zyx, Hsp90ab1, Tubb5, Mmp2, Emp3, Nid1, Lamp1, Tspo, Spp1, Ostc, Cox6a1, Hmgn3, Rpl27a, Fcer1g,
Xbp1, Ncstn, Atp5f1b, Puf60, Trio, Ostf1, Selenof, Pdap1, Cct4, Mrpl36, Cavin2, Cst3, Cops6, Laptm4a, Hint1, Atp5mg, Use1, Idh1, Hmgb2, Cox4i1, Rpl18, Eif5a, Atp6v0e, Ifitm3, Gm6988,
Cyc1, D8Ertd738e, Ly6e, Nop58, Ndufa7, Ndufa10, P4hb, Rab8b, Ndufa11, Hibadh, Vdac1, H2ac13

Down-regulated or lower (286):
2810025M15Rik, Acta1, Actb, Actn1, Adissp, AI467606, Alas2, Aldh2, Aldoa, Anapc5, Anxa2, Arg1, Arl1, Arl8a, Arpc2, Atad3a, Atf4, Atf5, Atp1a1, Atp2a1, Atp5f1d, Atp5mc3, Atp5mf, Bcas2, Bnip3l,
Brd3, Brk1, Brms1, Btg1, Bzw1, Camta2, Capg, Cav1, Cbx6, Ccdc85b, Ccl9, Ccn2, Cd81, Cdca7, Cdk5rap3, Ckm, Cldn5, Col16a1, Col3a1, Col4a1, Col4a2, Col5a1, Cotl1, Cox6c, Ctsb,
Cuedc2, Cyb5b, Cytip, Dazap2, Dctn2, Dcun1d5, Dnajb1, Dnttip1, Dpagt1, Edf1, Eef1a1, Eef1b2, Eif1, Eif1a, Eif3f, Eif3i, Eif3l, Eif4a1, Eif4h, Erdr1x, Erh, Erich5, Errfi1, F2r, Fam162a,
Fkbp4, Fra10ac1, Fth1, Ftl1, Fxyd5, Gab1, Gadd45g, Gapdh, Gja1, Glrx5, Gm10029, Gm4832, Gm6548, Gnai2, Gnb2, Got2, Gpat4, Gpi1, Grhpr, H19, H2ac10, H2ac20, H2ac22, H2ac7, Hba-a1,
Hbb-bs, Hbb-bt, Hdac2, Hilpda, HIST1H2AP, Hjurp, Hnrnpab, Hp1bp3, Hsd17b10, Hsd17b8, Hsp90b1, Hspd1, Hsph1, Idh2, Ier3, Igfbp3, Itgb5, Itgb7, Jpt1, Kcnab2, Kdm1a, Klf9, Krt8, Laptm5, Ldha,
Lgals1, Lgals3, Lypla2, Lyz1, Maged1, Mbnl2, Mcl1, Med28, Mfge8, Mif, Mlf2, Mogs, Mrpl52, Mrps17, Mrps30, Msh6, mt-Atp6, mt-Co2, mt-Cytb, mt-Nd1, Mt1, Mtch1, Myl1, Naca, Ndrg1,
Ndufs7, Neat1, Nenf, Niban2, Noc2l, Nop53, Npm1, Npm3-ps1, Nt5c, Nudt4, Oat, Odc1, Pabpc1, Park7, Pdgfa, Pf4, Pfdn5, Pgs1, Picalm, Pim3, Pla2g7, Polr1c, Polr1h, Polr2j, Polr2l,
Pon2, Prnp, Psmd13, Pttg1ip, Pvalb, Pwwp3a, Rab5c, Rap1b, Rgcc, Rhbdf1, Rhox5, Rn18s, Rnpepl1, Rnu6, Rpl18a, Rpl19, Rpl23, Rpl28, Rpl29, Rpl3, Rpl32, Rpl35, Rpl37, Rpl38, Rpl41,
Rpl7a, Rplp2, Rps10, Rps11, Rps12-ps24, Rps15, Rps16, Rps21, Rps24, Rps25, Rps29, Rps3, Rps3a1, Rps4x, Rps7, Rps8, S100a10, S100a4, S100a8, S100a9, Sap30, Scd1, Sdc2, Sec63, Selenoh,
Sem1, Serinc1, Siva1, Slc25a5, Slc2a1, Slc35b2, Slc4a1, Smad3, Smarcd2, Snrpd3, Sox9, Sppl2b, Sptssa, Srp14, Srr, Srsf2, Stc1, Stip1, Suds3, Supt6, Surf4, Syvn1, Szrd1, Taf10, Tax1bp1,
Tbk1, Tgm2, Thoc7, Timm8a1, Timp1, Tmem109, Tmem120a, Tmem160, Tmem200b, Tmem242, Tmem259, Tmem50a, Tnnc2, Tnni2, Tnnt3, Tpd52, Tpi1, Tubb6, Ube2o, Uhrf1, Vapa, Vasn, Vcl, Vdac2, Wbp1l,
Xtbd1, Ybx1, Ywhab, Ywhaz, Zeb1os1, Zfand3, Zfp263, Zfyve21, Zmat3, Zpr1, Zxda

Set: Mouse tumor 143 days vs 551 days GSE66414 aging:146
Study: GSE66414
